Organism: Homo sapiens
Source: Harmonizome dataset LINCS L1000 CMAP Signatures of Differentially Expressed Genes for Small Molecules
Set type: small molecule perturbation
Association: gene-small molecule associations by differential expression of gene following small molecule perturbation
Measurement: gene expression by L1000 assay

Increased expression (61):
INPP1, NEDD9, MT1G, SYBU, EDEM1, NLRP2, OLFML2A, LGMN, OAT, GDPD5, KRT19, NFKBIA, DNAJB1, GPER1, ECI2, HIGD1A, CYB5A, TIPARP, PTGES, HERPUD1, CARMIL1, RDX, EYA2, MALT1, NNMT,
1060P11.3, GLRX, DSP, CD59, MT2A, SPDEF, C1S, ALDH1A3, BIK, YTHDF1, RAB9A, ZBTB16, DDIT4, SEC14L1, MT1HL1, MT1H, ACSL3, SLC20A1, STK39, SERPINA3, PRKAR2B, DNAJB9, F3, SERPINA5, TNFAIP3,
RANBP9, MT1X, SCGB1D2, HSPA2, IRS2, FOXO3, MT1E, GOLGA4, MT1M, ANPEP, MAPK6

Decreased expression (37):
ADGRE5, BCL11A, CCDC85B, CCL2, CCND2, CD200, CX3CR1, DIAPH2, DLK1, ENC1, F12, GAL, HLA-DQA1, HLA-DQB1, ID4, IFRD2, IGFBP3, IMPDH2, KCTD12, LAMP5, MAPKAPK3, MNDA, MX1, MYC, NOLC1,
NSMF, P2RY13, PRR7, PTGER4, PTP4A3, RNASE6, SLC29A1, SOX11, ST6GALNAC5, ST7, VIM, WFDC1

Gene list: BRD-K56515112_6alpha-methyl-11beta-hydroxyprogesterone_VCAP_6.0_h_10.0_um
